Organism: Homo sapiens
Source: Enrichr library LINCS L1000 Chem Pert Consensus Sigs
Set type: genes differentially expressed after treatment with a drug or compound
Resource: https://maayanlab.cloud/sigcom-lincs/#/Download

Up-regulated or higher (246):
ABAT, ACSF2, ACTA2, ADAM8, ADD3, ADH5, ADK, AK4, AKAP7, ANGPT1, ANXA1, ANXA6, AOC1, APOBEC3B, APOBEC3G, APOM, ARHGAP26, ARHGEF9, ARL3, ARL6IP1, ASCC1, ASCL1, ATP1B2, ATP5F1C, ATP5MC3,
BAMBI, BBOX1, BCHE, BDH2, BGN, BUB1, C7, CAPN3, CCK, CCNF, CD1A, CD3D, CD58, CD59, CD69, CD8A, CDC20, CDK1, CFI, CHEK2, CHI3L2, CKS2, CLDN10, CMC2, COA1,
COL1A2, COL3A1, COQ8A, CRABP1, CRIPT, CXCL12, CXCL14, CXCL8, DCP2, DDIT4, DDX50, DIRAS3, DKK1, DLD, DLGAP5, DLK1, DNAJC12, DNTT, DOK5, DSCC1, DUSP2, EAPP, EFHD1, EIF4E2, ELOVL2,
ENPP4, ESR1, F8, FABP1, FABP7, FAM162A, FBXL12, FBXO11, FCGBP, FKBP3, FMR1, FOXG1, GABRP, GAS1, GGCT, GGH, GINS1, GINS2, GNA15, GNAQ, GPM6B, GPR65, GRAMD1C, HAT1, HNMT,
HOPX, HOXC6, HPRT1, HSDL2, HSP90AA1, HSPA8, ICAM2, ID3, IDH2, IFI27, IFI44, IFIT1, IFITM1, IGFBP2, IGFBP4, IL17RB, IL2RB, IRX5, ITGB3BP, ITM2A, JMJD6, JPT1, KIF5C, KLF10, KRT19,
LAMP5, LCK, LPL, LSM3, LY6E, LY6H, MAL, MAPK13, MDK, MGP, MLF1, MNAT1, MOCS2, MRPS16, MT1F, MT1H, MT1HL1, MUC16, MYBPC1, MYL12B, MYOM2, N4BP2L2, NDRG2, NFATC3, NMI,
NUP37, NUP93, OLFML3, ORC4, OXR1, PADI2, PAH, PCSK1N, PDCD10, PECR, PEG3, PLAAT4, PLEKHB1, PLGRKT, PLIN2, PLK1, PLP1, PLS3, PLSCR4, PMP2, PNMA2, POLE2, POP5, PPBP, PRIM1,
PRKCQ, PRPF4, PRR5L, PSMB9, PTPRN2, PTX3, QPRT, RAD54B, RASGRP1, RBP1, RCN1, RELN, RFC5, RGS1, RGS4, RHOC, RNF167, RNF5, RPA3, RPP30, S100B, SAMSN1, SCG2, SELENOP, SELENOW,
SERPINA3, SH2D1A, SIRT3, SIRT5, SKP1, SLC2A3, SLC5A6, SLIT1, SMC2, SNAP25, SNRPG, SORL1, SPARC, SPIN1, SPOCK2, SPP1, SRGN, TAC1, TCIM, TESC, TEX30, TF, TFDP2, TFPI, TFPI2,
THBS2, THYN1, TMEM14B, TOX, TREM1, TSPAN7, TUBA1A, TUBB2A, TUBB2B, TXN, TXNDC9, TYRP1, UBE2C, UBL5, VCAM1, VRK1, WT1, XRCC4, YEATS4, ZIC1, ZSCAN18

Down-regulated or lower (246):
ITGA5, FASN, CLEC16A, MYOF, CDH13, REXO2, MFAP5, SPINT1, TNFSF10, SASH1, AZGP1, ST6GAL1, ARNT2, VDAC1, PAPSS1, FXYD5, MAP7, RAB4A, F13A1, CEACAM6, TPD52, KDR, MAGEA3, EMP3, DNAJA3,
TPSB2, PLA2G7, GSDME, FUCA1, TES, RABEP2, TMSB15A, TBC1D9, SOX9, FBLN1, ADAMTS1, SOCS1, POLR2I, EZR, KLF4, EIF5A, GDE1, PLPP2, P4HB, CSGALNACT1, PPL, TLR4, WFDC2, MMP2, LAMB3,
ALDH1A1, NFE2L3, ITGA6, USP7, FKBP4, CEBPB, LITAF, ELK3, PMP22, ACKR3, PHACTR2, MFSD1, UGT2B28, CXCL9, HEBP2, ADO, TMEM158, GDF15, DOCK9, AHNAK, SLC20A1, SPOCK1, ETS2, RUNX1T1, GREM1,
ITPR3, ADCY9, IDO1, MET, GPRC5B, CSTA, CD40, COG7, STK39, PRKAG2, GCNT3, LONP1, CDCP1, KIAA0930, EHD4, DRAM1, BIK, UBE2I, SEMA3F, GSN, HSPA9, CD44, SH3BP4, HMGCS2, MYH9,
ATP6AP1, PIEZO1, FLT1, ZKSCAN1, TPSAB1, COL4A5, PGRMC2, RABAC1, OLFML2A, SLC16A1, APLP2, MTCL1, ITGB1, CRISP3, MECOM, PARP1, TRAPPC3, ABCC1, MGLL, FABP6, ANO10, TMPRSS2, S100A9, BCAM, KLK2,
LCN2, EPB41L3, MAP4K4, MYRF, ZNF146, CD55, GDI1, FABP4, HSPG2, DMBT1, FGFR2, TGM2, PRSS8, FADS3, HSPB8, SPTBN1, CEBPG, RGS13, SLCO4A1, TRIB3, KCNN4, PXDC1, GPNMB, IL18, CASP10,
CASK, ELANE, KRT17, PLXNB2, SEMA6A, FOXF1, WDR1, CPD, YBX3, SLC7A5, TMEM147, PDXDC1, COXFA4L2, CAV2, PYGB, GSPT1, PMM2, NNT, AMOTL2, ATP13A1, MICALL1, PPP4R3A, ACTN4, SGK1, CHAC1,
PXDN, TLE1, GALNT7, S100A12, BTBD3, ASAP2, EPHA2, CAPN2, SLC38A1, SOCS2, GTF3C1, NXN, KANK1, TUFT1, HHEX, CD79B, TIAM1, SIRPA, HECA, DUOX2, TRIB2, TFF1, CAPNS1, SOX11, CXCL13,
SLC12A2, RRS1, POLR3E, ARL4A, TUFM, SERPINB7, SLC30A1, TIMP3, OLFM4, FHL1, S100A8, OSBPL10, PIEZO2, TIMP1, CA2, CPA3, RAB8A, MYC, SOD2, VNN1, E2F2, AHNAK2, CUL1, CLGN, CHST15,
ASNS, CANX, JUP, CDA, KIAA0040, ACSL1, SLC7A1, POGK, MCUB, CCDC86, BASP1, CERS2, ADAMDEC1, DNAJB6, NUPR1, FBN2, RCBTB1, NKX3-1, REG1A, TGFBI, CDC34

Set: FPL-62064
